Organism: Homo sapiens
Source: Enrichr library LINCS L1000 Chem Pert
Set type: genes differentially expressed after treatment with a drug or compound
Resource: https://clue.io/

Up-regulated or higher (197):
ABCB6, ACD, AGER, AHCYL2, ALDH1L1, APOF, ARSD, ASB4, ASPN, ATP6V0A1, BAZ2A, BCLAF1, BICD2, BNIP3, CAD, CAST, CCND2, CDH3, CDK7, CEBPZ, CEP76, CLCNKB, COPS7B, COPS8, CPD,
CPNE6, CPOX, CROCCP3, CTSE, CWC25, CXCL2, CXCR5, CYP1A2, CYP2E1, DBI, DBP, DEFB1, DNAH3, DNM1L, DNMT1, DPT, DTNA, DUSP7, ECPAS, EI24, EPHX2, EPS8, FBXO24, FCHO1, FGFR3,
FGFR4, FOXM1, FZR1, GFUS, GOLT1B, GPATCH8, GTPBP8, HAVCR1, HNRNPR, HSPA13, HSPA4, HSPG2, HUNK, HUS1, IER3, IFNAR1, IFT81, IGHA1, IGHMBP2, IL12A, IL16, IL1R2, IL6ST, INO80B, IQCH,
IREB2, IRF1, ISL1, ITGA2B, ITGB1BP1, ITGB3, ITGBL1, ITPR1, ITSN1, JAG2, KAT7, KATNA1, KAZN, KCND3, KCNJ5, KCNK15, KCNK7, KCTD7, KDM4A, KHDRBS3, KIAA0319L, KIR3DL1, KLHL22, KLHL9, KLK8,
KPNB1, KRT5, LAP3, LGI2, LGR4, LHCGR, LIMCH1, LMF2, LMNB2, LRP2, LY75, MCTP1, MCUR1, MDN1, MEAK7, MMP2, MOG, MPP3, MTERF4, NCAPD2, NEMP1, NEUROD6, NOX1, NPAS2, NPBWR2,
NPHS1, NPM1, NPR1, NPRL3, NRG1, NRXN2, OAT, ODAD2, OSBPL7, P2RX1, P2RY13, P2RY2, PDE6G, PFDN6, PGGT1B, PLCE1, PLEKHH3, PLPBP, PMP22, PMPCA, PPFIBP2, PPIA, PPP2R5D, PPP6R1, PRAF2,
PRDM10, PRDM16, PRKG1, PRKX, PRPF18, PRR11, PRR14, PRR16, PRY, PTMA, PTPN13, RAB11B, RARB, RELB, RNF167, RPAIN, RTN3, SFRP1, SLC25A4, SNAP25, SOS2, ST3GAL6, SYNRG, TAF6, TAFAZZIN,
TAPBPL, TAX1BP1, TBC1D1, TCTN1, TGFB2, TIMP3, TJAP1, TM4SF1, TMEM161A, TOMM34, UGDH, VAMP2, VAMP4, XK, XPNPEP1, YME1L1, ZBTB24, ZCCHC24, ZFAND5, ZNF10, ZNF33B, ZNF512B

Down-regulated or lower (81):
- CFLAR (CASP8 and FADD like apoptosis regulator)
- GUCY1B1 (guanylate cyclase 1 soluble subunit beta 1)
- GRB14 (growth factor receptor bound protein 14)
- COL8A1 (collagen type VIII alpha 1 chain)
- NOSIP (nitric oxide synthase interacting protein)
- CENPM (centromere protein M)
- ABHD5 (abhydrolase domain containing 5, lysophosphatidic acid acyltransferase)
- ZNF821 (zinc finger protein 821)
- FKBP8 (FKBP prolyl isomerase 8)
- PRB1 (proline rich protein BstNI subfamily 1)
- MICALL1 (MICAL like 1)
- RRN3 (RNA polymerase I transcription factor RRN3)
- FDPS (farnesyl diphosphate synthase)
- CEBPE (CCAAT enhancer binding protein epsilon)
- CSTF1 (cleavage stimulation factor subunit 1)
- CHL1 (cell adhesion molecule L1 like)
- DLEC1 (DLEC1 cilia and flagella associated protein)
- ESS2 (ess-2 spliceosome associated protein)
- BABAM2 (BRISC and BRCA1 A complex member 2)
- CPNE6 (copine 6)
- PHKB (phosphorylase kinase regulatory subunit beta)
- ZNF91 (zinc finger protein 91)
- KCNJ5 (potassium inwardly rectifying channel subfamily J member 5)
- DNAL4 (dynein axonemal light chain 4)
- PVRIG (PVR related immunoglobulin domain containing)
- EHMT1 (euchromatic histone lysine methyltransferase 1)
- CASP2 (caspase 2)
- HFE (homeostatic iron regulator)
- CENPS (centromere protein S)
- CSPG4 (chondroitin sulfate proteoglycan 4)
- CCDC33 (coiled-coil domain containing 33)
- ATF4 (activating transcription factor 4)
- AMMECR1 (AMMECR nuclear protein 1)
- F11R (F11 receptor)
- NALF2 (NALCN channel auxiliary factor 2)
- ERG (ETS transcription factor ERG)
- TMEM259 (transmembrane protein 259)
- ARPP19 (cAMP regulated phosphoprotein 19)
- ARTN (artemin)
- NTRK2 (neurotrophic receptor tyrosine kinase 2)
- BEX4 (brain expressed X-linked 4)
- GINS1 (GINS complex subunit 1)
- SMG7-AS1 (SMG7 antisense RNA 1)
- EPAS1 (endothelial PAS domain protein 1)
- SGF29 (SAGA complex associated factor 29)
- ENPP4 (ectonucleotide pyrophosphatase/phosphodiesterase 4)
- FAM163A (family with sequence similarity 163 member A)
- BTC (betacellulin)
- ATP6V1D (ATPase H+ transporting V1 subunit D)
- CASP10 (caspase 10)
- QTMAN (queuosine-tRNA mannosyltransferase)
- AKR1C1 (aldo-keto reductase family 1 member C1)
- EXT2 (exostosin glycosyltransferase 2)
- FBL (fibrillarin rRNA 2'-O-methyltransferase)
- ATP6V0A2 (ATPase H+ transporting V0 subunit a2)
- DRD1 (dopamine receptor D1)
- EGR4 (early growth response 4)
- YJU2 (YJU2 splicing factor homolog)
- APEH (acylaminoacyl-peptide hydrolase)
- CGREF1 (cell growth regulator with EF-hand domain 1)
- HLF (HLF transcription factor, PAR bZIP family member)
- CD47 (CD47 molecule)
- BAD (BCL2 associated agonist of cell death)
- CEP83 (centrosomal protein 83)
- EVA1B (eva-1 homolog B)
- ATP2C1 (ATPase secretory pathway Ca2+ transporting 1)
- ESRRA (estrogen related receptor alpha)
- ZNF862 (zinc finger protein 862)
- ATXN7L1 (ataxin 7 like 1)
- ABCF3 (ATP binding cassette subfamily F member 3)
- AP1M2 (adaptor related protein complex 1 subunit mu 2)
- ALDH6A1 (aldehyde dehydrogenase 6 family member A1)
- ZNF83 (zinc finger protein 83)
- ADAP2 (ArfGAP with dual PH domains 2)
- CCDC40 (coiled-coil domain 40 molecular ruler complex subunit)
- ST3GAL5 (ST3 beta-galactoside alpha-2,3-sialyltransferase 5)
- ARHGAP35 (Rho GTPase activating protein 35)
- DPYD (dihydropyrimidine dehydrogenase)
- ADAMTS7 (ADAM metallopeptidase with thrombospondin type 1 motif 7)
- SPX (spexin hormone)
- DNAAF2 (dynein axonemal assembly factor 2)

Gene set: CPC001 HCC515 24H-piretanide-10.0
